Organism: Homo sapiens
Source: Harmonizome dataset LINCS L1000 CMAP Signatures of Differentially Expressed Genes for Small Molecules
Set type: small molecule perturbation
Association: gene-small molecule associations by differential expression of gene following small molecule perturbation
Measurement: gene expression by L1000 assay

Increased expression (23):
- 1060P11.3
- ADGRE5 (adhesion G protein-coupled receptor E5)
- CD55 (CD55 molecule (Cromer blood group))
- CMAHP (cytidine monophospho-N-acetylneuraminic acid hydroxylase, pseudogene)
- COL10A1 (collagen type X alpha 1 chain)
- COMP (cartilage oligomeric matrix protein)
- DDX3Y (DEAD-box helicase 3 Y-linked)
- EIF1AY (eukaryotic translation initiation factor 1A Y-linked)
- EIF4B (eukaryotic translation initiation factor 4B)
- FADS1 (fatty acid desaturase 1)
- H1-0 (H1.0 linker histone)
- KDM5D (lysine demethylase 5D)
- KLHDC2 (kelch domain containing 2)
- LRRC15 (leucine rich repeat containing 15)
- MAPT (microtubule associated protein tau)
- MVP (major vault protein)
- PLAU (plasminogen activator, urokinase)
- PNKP (polynucleotide kinase 3'-phosphatase)
- PPBP (pro-platelet basic protein)
- RPL37A (ribosomal protein L37a)
- SCCPDH (saccharopine dehydrogenase (putative))
- TP53 (tumor protein p53)
- TXNIP (thioredoxin interacting protein)

Decreased expression (31):
- PTGDS (prostaglandin D2 synthase)
- EPB41L3 (erythrocyte membrane protein band 4.1 like 3)
- CDC25A (cell division cycle 25A)
- WNT5A (Wnt family member 5A)
- GCLC (glutamate-cysteine ligase catalytic subunit)
- GCLM (glutamate-cysteine ligase modifier subunit)
- ABCG2 (ATP binding cassette subfamily G member 2 (JR blood group))
- PPP1R3C (protein phosphatase 1 regulatory subunit 3C)
- ME1 (malic enzyme 1)
- GSTA1 (glutathione S-transferase alpha 1)
- DDIT4 (DNA damage inducible transcript 4)
- RBX1 (ring-box 1)
- DNAJA1 (DnaJ heat shock protein family (Hsp40) member A1)
- ARF4 (ARF GTPase 4)
- COBLL1 (cordon-bleu WH2 repeat protein like 1)
- PDGFC (platelet derived growth factor C)
- CSRP2 (cysteine and glycine rich protein 2)
- PODXL (podocalyxin like)
- HSPA1A (heat shock protein family A (Hsp70) member 1A)
- NID1 (nidogen 1)
- RNF128 (ring finger protein 128)
- HAT1 (histone acetyltransferase 1)
- PER3 (period circadian regulator 3)
- RHOBTB3 (Rho related BTB domain containing 3)
- SLC7A11 (solute carrier family 7 member 11)
- TACSTD2 (tumor associated calcium signal transducer 2)
- NT5DC2 (5'-nucleotidase domain containing 2)
- SDC2 (syndecan 2)
- DIPK1A (divergent protein kinase domain 1A)
- DNAJB1 (DnaJ heat shock protein family (Hsp40) member B1)
- JMJD6 (jumonji domain containing 6, arginine demethylase and lysine hydroxylase)

Gene list: BRD-K52911425_-666_A375_6.0_h_10.0_um
